Organism: Rattus norvegicus
Source: Enrichr library Drug Perturbations from GEO
Set type: genes differentially expressed after treatment with a drug or compound
Resource: http://www.ncbi.nlm.nih.gov/geo/

Up-regulated or higher (349):
Acadsb, Gnmt, Acadm, Echdc3, Srd5a1, Fn1, Cyp3a23-3a1, Ifitm1, Kdelr2, Hprt1, Fcer1g, RT1-A3, Sord, Cyp2c6, Tram1, Rps24, Hsd17b2, Tm9sf2, Crp, Clta, Cyp4f4, Cfh, Clu, Ces1d, Serping1,
Atp5pb, Atp6v0e1, Col3a1, mt-Nd1, Gstt3, Gabarapl2, Slc25a25, Fau, Rpl35, SPINK3, Spink1, Hacl1, Cox6b1, Dsp, Apoa5, Apob, Rps28, Fgg, Aldh1a7, Rpl28, Rplp0, Ctss, Ndufb11, Map2k3, Aldh3a2, Osbpl9,
Akr1c14, Fmo3, Cyp2a1, Gpd1, Gstz1, Rps2-ps42, Gabarapl1, LOC680367, U2af2, Smim14, Pnpla7, mt-Nd2, Hsp90b1, Cyp27a1, mt-Cytb, Hbb-b1, Eef2, Hnrnpk, Hpd, Btg1, Pigr, Rps5, Ass1, Mthfd1, Apoh,
Slc37a4, Ptp4a1, SLCO1A2, Aldob, Rpl10, Acsl4, Fetub, RT1-S3, Rps4x, Serinc3, Acsl1, Cyp4v3, Pdia5, Map3k12, Hspa8, Ifitm3, Rpl10a, Rpl15, Eif4ebp3, Itm2b, Agt, Pabpc1, Cyp2c23, Serpina3l, Actb,
Rad23b, Lyve1, Cyp2e1, Rpl18a, Ptges3, Cyp3a9, Psme1, Adk, Hba-a3, Rpl37a-ps12, Asl, Gstm2, Slco1b2, Slc27a5, Ccl6, Hsd17b12, C3, Ehhadh, Fh, Tm7sf2, Rps16, Ugt1a7c, Selenop, Rps2, Slc25a22,
Ftcd, Ugp2, Tmem47, Slco1a1, Selenbp1, Eci3, Rpn2, LOC100361467, Cyp8b1, Rps29, Gda, Tmem176b, C4a, Cyp2d2, Rgn, Hmgn1, Errfi1, F5, Ddx5, Psmb2, Slc10a1, Nat8, Phyh, Rps23, Gpt,
Sult2a2, Sult1c3, Cp, Pck1, Gcdh, Lbp, Ahsg, Ubb, Eef1a1l2, Naca, Edem1, Aqp9, Cfb, Msmo1, Psma6, As3mt, Ctsa, Xdh, Tat, Ginm1, Kng2, Hbb-bt, Itih3, Rps9, Acox1,
Rps26, Abcb11, Lonp2, Rpl24, C9, Rup2l1, Ifi27, Dap, Gys2, Aass, Serpina6, Prdx6, Nedd4, Lamp2, Pah, Cyp2b3, Slc38a3, Serpina3c, Rpl5, Rack1, Sdc4, Myo1b, Tm4sf4, Mt2, Cpb2,
Cyp3a18, Fgb, Ces1c, Cps1, Rps12, Aldh6a1, Ubc, Rps8, Spp2, Serpina3n, Tmem176a, Cyp2b2, Pon1, Hpx, Serpind1, Xbp1, Klkb1, Mcfd2, Cox4i1, Cpt1a, Ddt, Arf1, Decr2, Igfbp1, Aldh2,
Zfp354a, Cat, Clec4f, Cdc50a, Retreg1, Got1, Fmo1, Mt1a, Cd302, Inmt, Glul, Fbp1, Hsd11b1, Fam120a, Actg1, Vapa, Otc, Cd14, Insig1, Rps17, Tcn2, Lman2, Upb1, Rpl7a, Ube2d3,
Rpl12, Rpl23, Mug1, Cox5b, Cyp3a2, Sh3bp5, Vdac2, Eef1a1, Ech1, Suclg2, Slc38a4, Proc, Rpl8, Aldoa, Por, Klf15, Plg, Ctsl, Npc2, Adhfe1, Sds, Cyp2d3, RT1-CE12, Egr1, Alas1,
Oat, Hp, Abhd14b, Rpl41, Ndufa12, Cyp1a2, Slc6a13, Arf6, Pzp2, G6pc1, Fga, Adh5, Hbbl1, Glud1, Apoc1, Irf7, Pxmp2, Adh1c, LOC100912222, Mtarc2, Rpl17, Slc2a2, Nherf1, Afm, Anp32b,
Mfsd2a, Cyp4a3, Gsta1, Tspan7, Rdh16, Zfp36l1, Cfi, Ak2, Apoa2, Hspd1, Rpl3, Acot12, Cyp4a1, Amacr, Ssr1, Herpud1, Hsd17b11, Rnase4, Mat1a, Rida, Rps18, Cyp2c13, Itih4, Acox2, Cyp2d1,
HBA1, Pomp, Chchd10, Cyp2j4, C4bpb, Rpl11, Cyb5a, Kmo, Ccni, Prodh1, Gls2, C4bpa, C1r, Sult1c2, Cyp4f1, Rpl4, Pbld1, Serpinf2, Slc27a2, C1qa, Hspa5, F2, Zfp36

Down-regulated or lower (251):
A1I3, Abcd3, Acaa1b, Acadl, Acly, Acsl5, Akr1c12, Akr1d1, Alb, Aldh1l1, Aldh7a1, Amy1, Amy2a3, Ang, Angptl4, Apoa1, Apoa4, Apoc3, Apoc4, Apoe, Aqp8, Atf5, Atox1, Atp5f1a, Atp5f1c,
Atp5f1e, Atp5mc1, Atp5mf, Atp5mg, Atp5mk, Atp5pd, Atp5pf, Avpr1a, Azgp1, Baat, Bhmt, Bsg, Calm2, Carhsp1, Cavin3, Cd164, Cd81, Cdc42, Cdo1, Cltc, Cmpk1, Comt, Coq8a, Cox6a1, Cox6c,
Cox7a2, Cox7b, Cox7c, Cox8a, Creg1, Csad, Cth, Cyb5r3, Cycs, Cyp2a2, Cyp2c11, Cyp2c12, Cyp2c22, Cyp2c7, Dbi, Dcaf11, Dcxr, Dhcr24, Elovl5, Eprs1, Etfb, Etfdh, Ethe1, Fabp1, Fahd1,
Fasn, Fth1, Ftl1, G6pd, Gbe1, Gc, Gchfr, Gckr, Gdi2, Glrx5, Gpx1, Gsta5, Gstm1, Gsto1, H2az1, HIST1H2BH, HIST1H4B, Haao, Hagh, Hamp, Hao2, Hes6, Hpn, Hrg, Hsd17b6,
Hsd3b5, Hsd3b7, Hspe1, Idh1, Ifi27l2a, Igf1, Igfals, Inhbe, Khk, Lactb2, Lamtor2, Laptm4a, Lcat, Ldha, Lipc, Litaf, LOC100360056, Angptl8, LOC100362049, LOC100363662, LOC257642, Mup4l1, Micos13, LOC501038, Ndufs6,
Arln, Lypla1, Maoa, Maob, Mbl2, Mdh1, Mdh2, Me1, Mgmt, Mgst1, Mgst2, Mgst3, Micos10, Mif, Mims2, Morf4l2, Mpc1, Mrpl33, mt-Co1, mt-Co2, mt-Nd3, Ndufa1, Ndufa11, Ndufa2, Ndufa6,
Ndufa7, Ndufb1, Ndufb5, Ndufb7, Ndufb9, Ndufc1, Ndufs5, Ndufv2, Nek7, Nit2, Obp3, Orm1, P4hb, Pdia4, Pebp1, Pecr, Pemt, Pfn1, Pgk1, Pgrmc1, Pklr, Plbd1, Plin3, Podn, Ppa1,
Ppia, Prdx1, Prodh2, Psap, Psma1, Psma2, Psmb1, Psmb4, Psmb6, Ptms, Pygl, Rarres2, Reep6, Retsat, Rfk, C8h11orf71, Rpl13a, Rpl22, Rpl37, Rpl38, Rpl9, Rpp21, Rps11, Rps14, Rps19,
Rps27a, Rps3, Rps3a, Rup2, Sccpdh, Scd, Scly, Sdhb, Selenok, Serbp1, Serpina1, Serpina3m, Serpina4, Serpinf1, Skp1, Slc25a1, Slc22a18, Snrpel1, Snx3, Sod1, Sqor, Srebf1, Stard10, Sult1b1, Sult1e1,
Tdo2, Tf, Thrsp, Timm8b, Tkfc, Tmem205, Tmsb4x, Tp53inp2, Tpi1, Tsc22d1, Tspan31, Tst, Ttr, Tuba1c, Txn1, Txn2, Uba52, Ubd, Ugt2b15, Uqcr11, Uqcrb, Uqcrc1, Uqcrfs1, Uqcrq, Vkorc1,
Ybx1

Set: pioglitazone DB01132 rat GSE21329 sample 2842
Study: GSE21329
